Organism: Homo sapiens
Source: Harmonizome dataset LINCS L1000 CMAP CRISPR Knockout Consensus Signatures
Set type: gene perturbation
Association: gene-gene associations by differential expression of gene A following perturbation of gene B
Measurement: gene expression by L1000 assay

Increased expression (250):
GNAS HSPA1A PLS3 ASPN WARS1 CSRP2 DKK1 CXADR ARG2 ISG15 IFI44L DYNLL1 NIBAN1 LIMCH1 SAMD4A MAF MNAT1 PDE8B CNTN1 ABCG1 PLOD2 COL5A2 CXCL9 ATF3 EFEMP1
PMEPA1 SOCS2 GNA11 AZGP1 IFI6 PLAAT4 MX1 KIF5B CXCL10 SLC6A14 CHAC1 LOXL2 IFRD1 TGM2 DUSP6 ID1 KRT18 ARHGAP29 GNG11 PIEZO1 NUPR1 FN1 STK39 FILIP1L SYT17
PDIA4 MXRA5 CALR IFI27 TPD52 MMP1 COTL1 DDAH1 ATP9A XIC PSMA7 ROBO1 GBP1 IGFBP5 NAV2 AMIGO2 HYOU1 SYNE1 PFKP PBX3 SH3BP4 TUBB6 PLPP2 AGAP1 MTUS1
ACSL1 CNN3 PDLIM5 PLAAT3 MGP ZNF589 ZMYND8 CITED2 CLTB MT2A ENO3 GZMA ITM2A POSTN RRBP1 AMOTL2 CAVIN1 CADM1 TSPO CAV1 DHRS2 GATA3 ASNS SMS UBR4
TCIM RND3 CTSA EPHA2 CCP110 CD69 CCNA2 NBL1 SMAD7 LGR5 SYNGR2 DMD PCDH17 PPM1H KDM3A XPOT CPM NUAK1 FRMD4B G0S2 CXCL11 VEGFA STAT1 MT1E MT1H
BRD2 PIN1 LUM SLN LIPG STC2 ATF5 ADGRF5 EPCAM SLC38A1 ADRM1 MMP9 KANK1 CSNK1E NPIPA1 AOPEP SLC75A1 PKD1P1 GOLGA8A ZBTB16 NXN RPN2 MGLL HSPB8 PLK2
PDGFRA TBCB DDR2 MICALL2 BST2 HLA-DQA1 EDF1 MID1 FAM234B TAP1 TENT5A RBPJ PDE4DIP PLD3 EPB41L3 CNPY3 ENPP1 ACTN4 LONP1 MKNK2 CEBPB DAAM1 GABARAPL1 OAS3 PLOD1
MPDZ ACTA1 EPB41L4B RSRP1 TRIO GRN BRD4 IL1RN HOPX SERPINB6 HAMP PARP12 UQCR11 UCHL1 GSTP1 ASAP2 BCHE ZNF12 KYNU GARS1 HK2 LGALS3BP ABHD17A OTUD3 CAV2
SCPEP1 ADGRG6 PIEZO2 CACNA1A CILP ADIPOQ NRCAM GLS MAP1B HMG20B ZBED2 HSP90B1 APOB LBH SNTB2 FOXO1 SMARCA1 ESF1 ADAMDEC1 S100A11 HSPA5 ABCA8 PSMD2 JUP ABL1
PXDN PKIA PCNA MBL2 RABEP2 ABCC10 BEX3 GTPBP2 RARRES1 DNAJA3 CLEC2B CTH OGT C2 THBS4 INHBE MECOM IDO1 DOCK9 CDC34 EML3 AKR1B1 NOSIP CFB EIF1AX

Decreased expression (250):
RPS4Y1 SPON1 TXNDC9 CA2 AQP1 LTF SELENOP RBM3 NUSAP1 SELENBP1 ENPP2 PDZK1 ADD3 PAK1 HMGCS2 TCN1 SLC3A1 EIF1AY AKR1C3 TIMM9 CXCL3 AOC1 VCAM1 APOD VAV3
HBD NRGN PPARG COG2 PITX3 SOSTDC1 EDNRB RAB4A GAPDH SLC22A4 AGT CXCR4 AREG FTO PUF60 DLK1 MME SRGN SERPINE2 MAP7 CETN2 PEX2 KDM5D PF4 AHSP
AGTR1 RGS10 NREP E2F2 GJA1 LMNB1 IRF4 CLCA2 CD36 PRG2 PPBP APEX1 GYPC GPR183 RRM2 BAX OXA1L SERINC5 VCAN CTSG BBOX1 HMBS SLC6A8 CA12 IVNS1ABP
GUCY2C TMEM14A CPA3 F13A1 GSTA4 PDZK1IP1 SLC4A1 CLC SULT1B1 DLEU1 ACVR1B TOMM20 DPYSL2 S100A9 RUBCNL KRT20 CHGB ACE2 SIRT3 DCTN4 TSNAX UFC1 TNFSF13B RNASE2 ANKS1B
LIG1 HNMT SLC17A3 CCDC47 EAPP CCR7 RNF14 RMND1 DLST THG1L EPB42 S100A12 MSMO1 MYB LIPT1 GSTZ1 ZNF423 FXYD2 RPS5 CCNG1 MAP2K6 ESD EGR3 INSIG1 NPM3
CAMK2N1 PCSK1N PIP5K1A PFKM MCL1 DMAC2L NR4A2 LTBP1 MARCKS EEF1A2 MTMR11 ALAS2 HAVCR1 CRYZL1 LRRC19 PID1 S100A7 GSTA1 CYTIP ETFB MAT2B FOLR1 HDDC2 SLC25A37 HMGCS1
SRP72 FKBP10 PCCB TAF9B RSL1D1 ZNF331 TNFAIP6 IMPDH2 PCLAF ALDH3A1 SLCO4C1 CH25H SKIC8 FCER1A PON2 TRIM13 MRPL24 MCM6 ZFP36L2 CASP1 GNA13 NSL1 AMACR CYP11A1 ILF2
SUMO3 RAB32 LRP2 RBBP8 MRPS27 CLNS1A GLRX5 GOLT1B GATAD2A CD1C CHODL MCUR1 PRKCA GGPS1 ZHX2 LY6D MED7 KPNA2 REL CD200 TLK2 MTARC2 RBMX KLF1 SELENOT
NDNF BICC1 RAB21 ALPL EZR NPM1 CAPN9 AZF1 ADSS2 DCUN1D1 VRK1 SLC15A2 TFAP2C DCUN1D4 SEM1 TNFSF10 POLE2 GASK1B NSG1 QRSL1 EIF3I ELOVL6 TMEM14B DENND1A ALDH5A1
NETO2 NAT1 UQCRC2 DCK FAR2 HAUS4 CRABP1 IFITM2 AP2A2 PPP3CA S1PR1 OLA1 RAB8B ELANE TST SPARC VPS28 SMAD2 USH1C RFX5 TCL1A CDH6 PPIF CDC20 CRYBG1

Gene list: PFDN2
prefoldin subunit 2. This gene encodes a member of the prefoldin beta subunit family. The encoded protein is one of six subunits of prefoldin, a molecular chaperone complex that binds and stabilizes newly synthesized polypeptides, thereby allowing them to fold correctly. The complex, consisting of two alpha and four beta subunits, forms a double beta barrel assembly with six protruding coiled-coils. [provided by RefSeq, Jul 2008] (NCBI Entrez Gene Database, 5202)
Link: https://ncbi.nlm.nih.gov/gene/5202
